# Docetaxel (Trihydrate)_MIA PaCa-2

Organism: Homo sapiens
Source: Harmonizome dataset Tahoe Therapeutics Tahoe 100M Perturbation Atlas
Set type: drug perturbation
Association: gene-drug perturbation associations by differential expression of gene following drug perturbation
Measurement: gene expression by RNA-seq

Docetaxel (Trihydrate) perturbation in MIA PaCa-2 cell line (Tahoe Therapeutics)

Increased expression (100):
GAPDH, TXNRD1, EEF2, GPRC5A, NPM1, CENPF, POTEF, NUP58, GARS1, HSPA9, RTN4, KMT2E, TOP2A, PCBP2, PABPC1, HSP90AA1, MKI67, YBX1, MATR3, KMT2C, QKI, ADAM17, PTBP2, NCKAP1, UAP1,
FOSL1, ZFAND3, HSP90AB1, MAP1LC3B, FXR1, RLF, TPM3, ADAM9, RPL3, SPAG9, SFPQ, CKAP5, TPX2, RNF145, SREK1, FOXJ3, CNOT1, MSN, DHX15, NEK7, ZNF292, GPBP1L1, SNX3, SMG1, PPP2R2A,
CCNL1, DYRK1A, TNFRSF10D, FTL, PUM2, ECPAS, XPO1, BCLAF1, SF3B1, JMJD1C, SRPK2, ARRDC3, FUBP1, KDM2A, UBA6, EGLN1, RAB6A, TRA2B, ASPM, TNPO1, NBAS, ECT2, MTF2, PRPF8, HOOK2,
STRN3, DHX9, KIF5B, TFG, USP24, EIF4G2, TCEA1, MARK3, GOLGA4, UBC, MEMO1, USP3, YWHAG, MNAT1, CSDE1, SMC4, MLLT10, CENPE, CEP170, DIAPH3, KPNA4, EIF5, ATP13A3, CTNNA1, TFRC

Decreased expression (100):
- TP63 (tumor protein p63)
- NFAT5 (nuclear factor of activated T cells 5)
- CD44 (CD44 molecule (IN blood group))
- PSD3 (pleckstrin and Sec7 domain containing 3)
- SEMA3A (semaphorin 3A)
- RASSF8 (Ras association domain family member 8)
- HLA-B (major histocompatibility complex, class I, B)
- DST (dystonin)
- CADM2 (cell adhesion molecule 2)
- IMMP2L (inner mitochondrial membrane peptidase subunit 2)
- MT2A (metallothionein 2A)
- GBE1 (1,4-alpha-glucan branching enzyme 1)
- VIM (vimentin)
- EHBP1 (EH domain binding protein 1)
- TM4SF1 (transmembrane 4 L six family member 1)
- ZDHHC14 (zDHHC palmitoyltransferase 14)
- VCL (vinculin)
- TPT1 (tumor protein, translationally-controlled 1)
- WARS1 (tryptophanyl-tRNA synthetase 1)
- ARHGAP5 (Rho GTPase activating protein 5)
- PARP14 (poly(ADP-ribose) polymerase family member 14)
- TNS3 (tensin 3)
- EPHA4 (EPH receptor A4)
- IFIH1 (interferon induced with helicase C domain 1)
- STAT1 (signal transducer and activator of transcription 1)
- RIGI (RNA sensor RIG-I)
- DPYD (dihydropyrimidine dehydrogenase)
- TSC22D1 (TSC22 domain family member 1)
- EFNA5 (ephrin A5)
- PTMA (prothymosin alpha)
- IL1RAPL1 (interleukin 1 receptor accessory protein like 1)
- SP100 (SP100 nuclear body protein)
- RNF213 (ring finger protein 213)
- CSMD3 (CUB and Sushi multiple domains 3)
- SCD (stearoyl-CoA desaturase)
- RPL35A (ribosomal protein L35a)
- CAPRIN2 (caprin family member 2)
- PDE10A (phosphodiesterase 10A)
- NPAS2 (neuronal PAS domain protein 2)
- AGAP1 (ArfGAP with GTPase domain, ankyrin repeat and PH domain 1)
- RAD51B (RAD51 paralog B)
- NR2F1 (nuclear receptor subfamily 2 group F member 1)
- PLSCR1 (phospholipid scramblase 1)
- WWTR1 (WW domain containing transcription regulator 1)
- TMSB4X (thymosin beta 4 X-linked)
- GNB1 (G protein subunit beta 1)
- SDK1 (sidekick cell adhesion molecule 1)
- BCAR3 (BCAR3 adaptor protein, NSP family member)
- DENND1A (DENN domain containing 1A)
- IFI6 (interferon alpha inducible protein 6)
- DNER (delta/notch like EGF repeat containing)
- PRELID2 (PRELI domain containing 2)
- CFLAR (CASP8 and FADD like apoptosis regulator)
- RUNX1 (RUNX family transcription factor 1)
- BICD1 (BICD cargo adaptor 1)
- EIF2AK2 (eukaryotic translation initiation factor 2 alpha kinase 2)
- SEMA3C (semaphorin 3C)
- ZC3HAV1 (zinc finger CCCH-type containing, antiviral 1)
- MYOF (myoferlin)
- DDX60L (DExD/H-box 60 like)
- EXOC4 (exocyst complex component 4)
- IFIT3 (interferon induced protein with tetratricopeptide repeats 3)
- RPL26 (ribosomal protein L26)
- LPP (LIM domain containing preferred translocation partner in lipoma)
- SMURF2 (SMAD specific E3 ubiquitin protein ligase 2)
- ZNF217 (zinc finger protein 217)
- ADARB1 (adenosine deaminase RNA specific B1)
- DLG1 (discs large MAGUK scaffold protein 1)
- NT5E (5'-nucleotidase ecto)
- HERC4 (HECT and RLD domain containing E3 ubiquitin protein ligase 4)
- TMSB10 (thymosin beta 10)
- PMP22 (peripheral myelin protein 22)
- ANKIB1 (ankyrin repeat and IBR domain containing 1)
- AEBP2 (AE binding protein 2)
- MACF1 (microtubule actin crosslinking factor 1)
- FBXO11 (F-box protein 11)
- STK17A (serine/threonine kinase 17a)
- IFIT2 (interferon induced protein with tetratricopeptide repeats 2)
- SRGAP1 (SLIT-ROBO Rho GTPase activating protein 1)
- SMYD3 (SET and MYND domain containing 3)
- INTS6 (integrator complex subunit 6)
- HIVEP3 (HIVEP zinc finger 3)
- ZBTB38 (zinc finger and BTB domain containing 38)
- ZSWIM6 (zinc finger SWIM-type containing 6)
- GNGT1 (G protein subunit gamma transducin 1)
- MT1E (metallothionein 1E)
- RPLP1 (ribosomal protein lateral stalk subunit P1)
- NEK10 (NIMA related kinase 10)
- TRIM56 (tripartite motif containing 56)
- TGM2 (transglutaminase 2)
- HDAC9 (histone deacetylase 9)
- AHNAK (AHNAK nucleoprotein)
- RPS8 (ribosomal protein S8)
- LOXL2 (lysyl oxidase like 2)
- CAVIN1 (caveolae associated protein 1)
- IFITM1 (interferon induced transmembrane protein 1)
- RPS24 (ribosomal protein S24)
- KPNB1 (karyopherin subunit beta 1)
- LDHA (lactate dehydrogenase A)
- SQSTM1 (sequestosome 1)
